Mefenamic Acid-93 mg/kg in Corn Oil-Rat-Liver-3d
Rattus norvegicus, Enrichr library DrugMatrix

Set type: genes differentially expressed in rat or human cells and tissues after a compound
Resource: https://ntp.niehs.nih.gov/drugmatrix/

Up-regulated or higher (329):
A2m, Aadac, Abcb11, Acaa2, Acox2, Acsl1, Acsl4, Acsm2, Acta2, Adi1, Adora3, Auh, Agxt2, Ak2, Akr1c14, Akr1d1, Alb, Anp32a, Apoa1, Apoa2, Apoa5, Apoc1, Araf, Arf5, Arl8b,
Asgr2, Aspg, Atp5f1c, Atp5f1d, Atp5mc1, Atp5mc2, Atp5mc3, Atp5pb, Avpr1a, Azgp1, Baat, Banf1, Bckdhb, Bri3, Bsg, C4bpa, Ca5a, Calm3, Canx, Cavin3, Cbr4, Ccl6, Cd74, Cdc42ep4, Cdc50a,
Cdk1, Cdkn1a, Cdo1, Cebpa, Cfi, Chka, Chrnb3, Churc1, Cisd1, Cldn3, Clec4f, Cmpk1, Comt, Cops9, Cox7a2l, Cpq, Cpt1a, Creg1, Crem, Cstb, Cth, Ctla2a, Ctsf, Cycs, Cyp2a2,
Cyp2e1, Cyp51, Cyp7a1, Dctpp1, Decr1, Dennd5a, Dnajc12, Dnajc9, Uox, Dohh, Dstn, Dynll2, Ebpl, Eef2, Eif2s1, Eif5, Enc1, Ephx1, Etf1, Ethe1, Fabp1, Fasn, Fbp1, Fetub, Fgf9,
Fmo3, Fth1, Gc, Gch1, Gck, Gckr, Gdi2, Ggh, Glod5, Glul, Glyatl2, Gnmt, Grpel1, Gsta3, Gstt3, Gtf2h5, Gypc, Haao, Hacl1, Hadh, Hand1, Havcr1, Herpud1, Hhex, Higd2a,
Hmga2, Hmgcr, Hmgn1, Hmox1, Hnrnpa1, Hp, Hprt1, Hsd17b2, Hsd17b6, Hspe1, Iah1, Idi1, Ifrd1, Il1rap, Immt, Inhbe, Isoc2b, Kcna2, Kcnt1, Kdelr1, Khk, Lage3, Lamp2, Lamtor2, Lcat,
Ldhal1, Lrp11, Lurap1l, Mbl1, Mcee, Mfsd2a, Mgmt, Mmp2, Mpc1, Mpnd, Mrpl16, Mrpl32, Mrpl9, Mrps12, Mrps14, Mrps16, Mrps23, Mrps25, Mrps35, Mrps7, Msmo1, Msrb1, Mtarc1, Mtch2, Mtx2,
Naxd, Ndel1, Ndufa3, Ndufa5, Ndufb11, Nipsnap3a, Nlgn2, Nme1, Nop53, Npc2, Npm1, Nptxr, Nr1h4, Nr3c1, Nudt21, Nudt4, Nupr1, Orm1, Oxa1l, P4hb, Pabir1, Parp16, Pawr, Pbld1, Pcbp1,
Pdcd6ip, Pdk1, Pdk4, Pecr, Pemt, Perp, Pfdn5, Pfkfb1, Pgrmc1, Pklr, Plbd2, Pnpla2, Pnrc2, Polg2, Popdc2, Ppp1ca, Prdx4, Proc, Psma1, Psmb10, Psmb4, Psmb7, Psme2, Ptgis, Pyroxd2,
Rab11a, Rab29, Rab5if, Rapgef5, Rarres2, Rbis, Rbp1, Rcl1, Rdh11, Rdh16, Retreg1, Retsat, Rfc2, RGD1561181, RGD1563521, Rida, Rnase4, Rnf8, Rpl10, Rpl10a, Rpl23, Rpl39, Rpl6, Rpp14, Rps10,
Rps11, Rps19, Rps20, Rpsa, Rrp7a, RT1-Da, S100a9, S100b, Sar1b, Sars1, Scn4a, Scp2, Sdf2l1, Sdf4, Sdhb, Sds, Selenop, Serpina11, Serpina3n, Serpind1, Sert1, Slc10a1, Slc19a2, Slc22a1, Slc25a20,
Slc27a2, Slc2a2, Slc37a4, Slc38a2, Slc66a2, Smad5, Smim14, Snx5, Sod2, Spc24, Srd5a1, Srsf11, Stmn1, Sub1, SULT1C1, Sult1e1, Tacr1, Taldo1, Tbca, Tgfbr1, Timm13, Timm8a1, Tm4sf4, Tmem14c, Tmem176a,
Tmem205, Tmem53, Tnfrsf12a, Tob2, Trap1, Trappc1, Trir, Tsc22d3, Tspan12, Ttc1, Ttn, Txn1, Uba2, Ube2b, Ube2g2, Ubl3, Ugdh, Uqcrc2, Use1, Uxt, Vkorc1, Vmp1, Vps29, Vps51, Vtn,
Wbp2, Yipf1, Zfp189, Zfp354a

Down-regulated or lower (271):
Echdc2, LOC120101643, Lypla2, Dhrs1, Eci3, Ahcy, Cope, Tprg1l, Fads1, Flna, Lrpprc, Rps15, Plg, Dnajc3, Pccb, Itpa, Dus1l, Slc22a7, Asic3, C3, Mrpl17, Bach1, Inmt, G6pc1, Nr1h3,
Mtarc2, Grhpr, Id3, Cyp2c6, Tmem50a, Plpp3, Pxmp4, Asgr1, Pts, Psmb3, Hnrnpm, Rps17, Serp1, Alad, Cyp1a2, Vegfa, Reln, Sephs2, Ehhadh, Aldh3a2, Dlc1, Pon1, Psmc2, Cyb5a, Emc10,
St3gal6, Serpina10, Irak1, Tcp1, Psma4, Cxcl1, Tpt1, Fbxo9, Atp6v0b, Slc16a1, Gabarap, Esd, Fgb, Psma5, Zfp36l1, Fmo1, RGD1564906, Gbe1, Pgap6, Prelid1, Slc38a3, Icam1, Gstm1, Emc3, Mdh2,
Pdia5, Maob, Mgst1, Osgin1, Ppa1, Kat2b, Crat, Adipor2, Pdia4, Manba, Hspb3, Id2, Gucy1b2, Nomo1, Prdx1, Cbs, Rack1, HSD3B, Samm50, Copz1, Clpx, Yipf5, Tst, Fcgrt, Mtmr4,
Gpat4, Cyp3a23-3a1, Atraid, Cyp4f6, Sult2a1, Tmed9, Dennd2b, Cisd3, Galnt2, Serpina3c, Rpl32, Pdcd2, Arap1, Uqcrh, Lipc, Uso1, Lypla1, Serf2, Ccdc80, Tmem97, Hspa5, Tmem150a, Cyp3a18, Tmed7, Nrep,
Rfc1, Ces1c, Mxd4, Fos, Sdhd, Psma6, Prkd3, Eef1g, Nsdhl, Nedd8, Dis3l, Psmd2, Ephx2, Map2k5, Sptbn1, Os9, Ca3, Kank1, Sdc2, RGD1565157, Anpep, Tgoln2, Chpt1, Insig2, Nt5e,
Col18a1, Ran, Ppp1r3c, Tat, Stx5, Nfe2l2, Srsf5, Dgat2, Pgam1, Anapc5, Stac3, C9, Pacc1, Mrps5, Ier2, Pitpnb, Plk2, Shmt2, Pigr, Cp, Creld2, Hspa8, As3mt, Hrg, Ece1,
Rps3a, Tgm2, Serping1, Copa, G0s2, Abi1, Fabp7, Cyp2c22, Cpn1, Mat1a, Cpb2, Apoe, Jun, Itih4, Syvn1, Gk, Amfr, Acox1, Smpd1, Cxxc5, Adh1c, Kdelr2, Rpl29, Sod1, Psmd11,
Sumo3, Lamtor1, Col6a1, Spcs3, Cd14, Ldha, Luc7l2, Rps8, Papss2, Dpys, Lman1, Selenoi, Cyp2c11, Slc34a2, Gnb1, Rnf19a, Fam98a, Acly, Ei24, Ip6k1, Tmed10, Dnajb9, Alcam, Derl1, Snw1,
Spp2, Hal, Abcc6, CES5, Atp5mf, Hypk, Stt3b, Srm, Rpl35a, Slco2b1, Nme2, Pet100, Mvk, Psmg1, Fam120a, Ang, Sparc, C4bpb, Itih3, Rdh7, Fmo5, Gsta2, Pdia3, Coq9, Tln2,
Manf, Sult1a1, Acaa1b, Coa5, Gne, Acadvl, Ndufs2, Urah, Urod, Eif4g2, Hao2, F5, Cdc42, Acadm, Selenof, Nedd4, Slc25a30, Ctdsp1, Rreb1, Phb2, Furin
